# K562 TGX-221 10UM 24H

Organism: Homo sapiens
Source: Enrichr library Sciplex Drug Perturbation Signatures 2025
Set type: genes differentially expressed after treatment with a drug or compound
Resource: https://jaspar.elixir.no/

Up-regulated or higher (499):
AARS1, ABCC4, ABHD2, ABHD3, ACAD9, ACER3, ACSM3, ACTN4, ACTR3B, ADAM9, ADAMTS3, ADAMTS6, ADD2, ADGRB3, ADGRV1, ADIPOR2, AFG1L, AGAP1, AHI1, AIG1, AKAP9, ANAPC10, ANK3, ANKRD11, ANKRD13A,
ANKRD28, AOPEP, APPL2, ARB2A, ARFGEF1, ARFGEF2, ARHGAP18, ARHGAP21, ARHGAP4, ARHGAP6, ARID4B, ARL15, ATAD2, ATAD5, ATF7IP2, ATP6V1C1, ATXN7L1, AUNIP, BABAM2, BAZ2B, BCL2L1, BCL2L12, BIRC6, BLTP1, BLTP3A,
BRCA1, BRD4, BRIP1, BSDC1, CADM2, CAMKMT, CAND1, CANX, CCAR1, CCDC12, CCDC91, CCNT2, CD46, CD52, CDCP1, CDK13, CEP290, CEP350, CFAP44, CFH, CFLAR, CHEK2, CHERP, CHST11, CIRSR,
CLASP2, CLINT1, CLTCL1, CMSS1, CNNM2, CNTN5, CNTNAP2, CNTRL, COA1, COG5, COMMD1, COP1, COX4I1, CPED1, CTDSP1, CTDSPL, CWC27, DCAF10, DCBLD2, DCHS2, DCUN1D2, DDB1, DDX50, DEK, DENND1A,
DEPDC5, DGCR8, DGKI, DHDDS, DHRS7B, DHX15, DIAPH1, DMWD, DNAH14, DNAJA3, DNAJC16, DNASE1, DNM1, DNPEP, DROSHA, DYM, DYRK1A, E2F3, EDC3, EGLN3, EHBP1, EIF2S3, EIF4A1, EIF4B, ELOF1,
ELOVL6, ELP4, ENOX2, EP300, EP400, EPB41, EPB41L2, EPC2, EPHB6, EPS15, ERBIN, ERO1B, ETV6, EXOC4, EXOC6, EYA3, FAM193A, FANCA, FARSB, FBRSL1, FBXL17, FBXO34, FHIT, FNDC3B, FOXJ3,
FRS2, FUT8, FXR1, FYCO1, GALNT5, GAPVD1, GFOD1, GGA1, GIT2, GLG1, GLYR1, GMDS, GNA12, GOLGB1, GP6, GPATCH8, GPBP1L1, GPC5, GPD2, GSK3B, GTF2B, GTSF1, GUSB, H2AC6, HAT1,
HAUS2, HECTD4, HELZ, HERC1, HEXB, HIBADH, HIVEP1, HLCS, HM13, HSF1, HSPD1, HUWE1, IDI1, IFRD1, IGSF1, IMMP2L, INTS6L, IPO9, IRF2BP2, ITGA5, ITGB5, IWS1, JUN, KANSL1, KAT2B,
KAT6A, KAZN, KCMF1, KDM2A, KDM6A, KIAA1958, KLHL22, KLHL36, KLHL8, KMT2A, KMT2E, KRT19, KRT8, KSR1, KTN1, LAMP2, LAPTM4B, LARP1, LARP1B, LDHD, LETMD1, LGALS8, LIN9, LMBR1, LRP10,
LTBP1, MACF1, MACO1, MAGED1, MAN1A1, MANBA, MAP3K2, MAP3K5, MAP4K3, MAP4K5, MARCHF3, MARCHF6, MARCHF7, MARF1, MARK4, MAU2, MBD5, MCTP1, MED15, MED24, METAP1D, MFGE8, MFN2, MICAL3, MIMS2,
MIS18A, MITF, MLH1, MMS19, MOCOS, MORF4L2, MRPS22, MYO18B, MYO1D, MYO3B, NALF1, NBAS, NCALD, NCAM2, NCEH1, NDC80, NDOR1, NEB, NELFA, NES, NFATC2IP, NFATC3, NKTR, NLK, NMU,
NPRL3, NQO2, NR3C1, NSD2, NSMCE2, NUDT3, NUFIP2, NUP133, NUP54, OBSCN, OGA, OSBPL9, P2RX1, PACS1, PAN3, PARD3B, PAXIP1, PCDH9, PEX6, PHACTR1, PHIP, PHLPP1, PHLPP2, PHTF1, PIK3CB,
PLAGL1, PLCL1, PLD3, PLEC, PNPT1, POC1B, POLK, POLR1A, POLR2E, POLR3H, PPP1R12B, PPP6R2, PPP6R3, PRELID2, PRIM2, PRKAR2A, PRKAR2B, PRKCB, PRMT7, PROS1, PRPF40A, PRR14L, PTBP2, PTGES2, PTK2,
PUM2, PURB, PUS10, QTMAN, R3HDM2, RAB10, RAB22A, RAB27B, RAB3GAP1, RABGAP1, RABGAP1L, RAD51B, RALA, RAP1B, RBM33, RBMX, REDIC1, RERE, RESF1, RHBDD1, RICTOR, RILPL2, RLF, RNASE3, RNF115,
RNF13, RNF149, RNF38, RNGTT, RPF2, RPL23, RPL23A, RPL27A, RPS6KA1, RSL1D1, RSRP1, RTN4, RTTN, RUNX1, SARS2, SCAPER, SDCCAG8, SEC16A, SEC24D, SEPTIN6, SERPINB1, SERTAD2, SETD5, SHPRH, SKP1,
SLC10A7, SLC12A6, SLC25A36, SLC25A37, SLC35E2B, SMARCAL1, SMARCC2, SMC5, SMCHD1, SMG5, SMG6, SMIM44, SMYD3, SNX13, SNX4, SORCS1, SOS1, SOX6, SPATS2, SPC24, SPG7, SPIDR, SPNS1, SSU72, ST3GAL2,
ST3GAL3, ST6GAL1, STAT5A, STK38L, STON2, STRBP, STX5, STXBP1, STXBP5, SUMF1, SUPT20H, SUPT6H, SYCP2L, SYMPK, SYNCRIP, TACC1, TAF8, TAFA2, TARBP1, TBC1D5, TBC1D9B, TBL1X, TCEA1, TCF12, TCF25,
TGFBR1, THOC2, THOC7, THRB, TIMM9, TLK1, TMC6, TMED8, TMEM116, TMEM117, TMEM120B, TMEM131, TMEM164, TMEM165, TNRC6B, TOPBP1, TOR1AIP2, TPGS2, TPM3, TPST2, TRA2A, TRAPPC9, TRIM27, TRIM56, TROAP,
TSG101, TUBB, TXNDC12, TXNIP, TXNRD1, UBE2I, UBE3D, UBL4A, UBN2, UBR4, UGGT1, UHMK1, UNC13D, URGCP, URI1, URM1, USP14, USP3, USP7, VIM, VPS51, VPS72, VWDE, WASHC5, WASL,
WDTC1, WWOX, XPOT, XRCC2, XRN1, YAF2, YOD1, YWHAQ, ZBTB20, ZC3H13, ZCCHC7, ZEB2, ZFAND6, ZGRF1, ZMYM4, ZNF207, ZNF274, ZNF429, ZNF518A, ZNF586, ZNF592, ZNF638, ZNF706, ZRANB2

Down-regulated or lower (499):
ANLN FBH1 SIK3 VARS1 TIMM17A EDARADD NUCKS1 TET1 SP100 HSP90B1 GPCPD1 WAC GTPBP4 RHAG PGPEP1 CSPP1 RNF10 SELENOI PLCD1 MOB3B PABPC4 TK1 ODF2 HBZ BZW2
RPS15 SMPD4 SLC7A11 NEMF CHD6 GBE1 MRPS18B HBS1L MAP3K20 GGA3 SAMD8 GTF3C2 DNAJC5 SLC12A2 CAPRIN1 AHCTF1 RPS8 RACK1 NUMB SERPINA2 EFCAB14 BCAP31 VCL MAP3K4 HSPA4L
ARPC2 PDIA3 COMT GRSF1 PRC1 SNRNP40 NUP98 GINM1 HSP90AB1 PHF19 CHPT1 RHCE MTG2 NUDC ZNF148 MECP2 TNIK OGDH YES1 FBXO17 TANGO6 UBR3 BIRC5 ANO10 PLEKHM2
WASF2 NR2F6 ATAD2B FBXL13 RPL15 RHOBTB3 CPEB1 DNA2 DIAPH3 HDAC8 MORC3 GSPT1 ATXN2 IREB2 CBFA2T2 KPNB1 EZH2 NPM1 TNKS2 ANAPC11 ZHX3 AP2A1 GRB2 MAP4 CHD7
MAN1A2 PSME3IP1 HP1BP3 ASPM RALGAPB SAMSN1 CHCHD3 NLRP1 DIP2A CRPPA UCK2 KMT2C NMNAT1 GSR MPG NUP153 MYLIP ICE2 SDHB AGO3 RPLP0 TCF7L2 PRKCA JAK2 TMEM63B
GNPDA1 NAA25 DNAJC9 TMEM135 LRP6 SAMD4A SMC4 DCP1A MSI2 ANAPC5 MTDH PDE4D DDX6 AK1 FAF1 CCDC47 IGF2R FASTKD1 IQGAP2 RREB1 SRRM2 BUB1 ESRRB MAPK1 TNPO2
ZMYND8 NPAT MCPH1 FAM222B WDR44 KIF2C MED13L DIS3L EEF2 TRAK1 PPIL2 KHSRP GARRE1 FUCA2 PICALM RFWD3 CDYL DDX46 NFIA CENPE MKI67 DENND5A KCNQ5 PCSK6 KIAA0319L
SLC25A2 SRP54 ANK1 CSNK2A2 LOC112694756 TMCO1 NOL9 BSG EIF5B LIN28B HSP90AA1 PPM1H MICU1 HSPB1 PPA2 RBM14-RBM4 RAI14 GATAD2A MBD4 TMCC1 SHLD2 NFE2L2 GPHN PPM1F SRPK1
VEZT BAIAP2L1 FBXO42 CD151 RPS6 CLASRP HPCAL1 FAM133B SLC2A3 SSBP3 PIGU RNF168 VRK1 G3BP2 BACH2 CUX1 LRPPRC TENM1 COX8A CDC45 ZFYVE9 STIM1 BMPR2 IMMP1L SBNO1
SLC25A21 DRC8 SH2B3 ABCC5 SLTM SLC20A2 ARL5A ASH1L CENPK TAOK1 AHCYL1 RNF145 MEIS2 ERGIC1 MDN1 CAMK2G SF3A3 TPI1 PDIA4 RRM1 METTL8 RELN TASOR2 FOXP1 HS2ST1
TAF3 MUSK ASAP1 RPL37A ZBTB38 ANXA1 MAPK8 WDR33 RTN3 ECPAS MED13 PRKDC RPS16 PIP4K2A PKM ALDH1A2 IGF2BP1 MAPK14 LYN PRRC2C H2BC15 TOP2B RNF130 CPEB4 ENO1
EML2 RPL32 RPL7A CDCA2 CASP8 BLVRB TGFBR3 WDR20 PKN2 PTBP3 UBE2N DDX10 MBOAT7 ZFPM2 ZDHHC14 USP4 RPS6KC1 PHF21A ZNF609 CHML SLC39A11 FARS2 NGLY1 CHD4 ZNF621
UBR5 SEC31A PKP4 TUBB6 ATE1 DCAF12 QKI XRRA1 USP32 TPT1 VMP1 ZFR CBX3 SEMA4B GAPDH IARS1 AGPAT5 TUBA1C CLASP1 CHKA MIPOL1 BAZ1B SRRM1 PHF20 PSMD11
ERMAP CERS6 KIF2A OXNAD1 REEP3 STAT5B BICRAL RPL38 ARID1A AKR1A1 TTC1 AAK1 HNRNPF ARHGAP11B RPL5 CALN1 DNM2 TPM4 RAB11FIP1 FUS PITX1 PARK7 ABI1 LMNB1 CCT3
MAPKAP1 GNB1 RORA TRIP12 RUFY2 SLC8B1 PRMT2 LCOR TFDP2 HYCC2 RNF4 TTC3 PDS5B KCNH2 HNRNPM BRAF RPLP1 CD44 CEP85L UBE4B SCARB1 FBXW7 GCLM RC3H1 CMIP
FDFT1 DHX9 CDC123 CHD3 WDR26 NOL10 SLC31A1 PNKP CENPF BAZ1A CAPZB RPS2 AFG3L2 ZC3HAV1 AGPS MMS22L VDAC3 NT5DC3 SENP5 UBE2Q2 HIRA PTMA CSE1L CUL1 FOXK2
USP6NL MAP2K1 CBL POU2F1 RPL12 NUP214 PUM1 MTMR14 PITRM1 UBE2D2 SPRED2 SMAP1 CDC14A KIF20B NFIB P4HB MGAT5 SPIRE1 RPL19 ZC3H8 NSD1 KDM5A WAPL SETX GALNT2
TCP1 TET3 CELF1 WNK1 LDHA CRKL TAC4 GART NAE1 SND1 MACROH2A1 RPL30 CEP295 FPGS SEPTIN11 GOLGA4 PSMB7 UBA52 RPRD2 PPM1G R3HDM1 MED27 RPS5 VPS13D SMC1A
LUZP1 CDR2 CCDC88A PCSK7 SFPQ CCT4 GRB10 AFF1 UBAP1 DNMT1 TANC2 ARK2N PSME4 BAZ2A UBE2G1 GLUL VKORC1L1 PLOD1 RNF157 FAM178B HOMER1 HSCB WTAP PHACTR4 MRPL13
UBE2E1 IGF2BP3 RSF1 MLEC CLNS1A TAF7 ATP5MC3 ACBD6 GNAQ ASH2L TSLIG1 AGO1 ANKRD13C MAPKBP1 PDS5A ANXA2 ATP1B3 DLGAP3 ZNF398 MYDGF RANBP9 USP15 NAP1L1 JARID2
